Organism: Homo sapiens
Source: Harmonizome dataset LINCS L1000 CMAP Signatures of Differentially Expressed Genes for Small Molecules
Set type: small molecule perturbation
Association: gene-small molecule associations by differential expression of gene following small molecule perturbation
Measurement: gene expression by L1000 assay

Increased expression (114):
GADD45A SYNE3 ORM1 ACTA2 RIOK3 CXCL8 SLC2A10 1060P11.3 IFRD1 SQSTM1 NBPF10 IL6ST XBP1 RGCC RELB DCN KRT15 SESN1 GLA KRT5 DUSP1 CES1 DEPP1 IL1R2 TCEAL9
ALB IGFBP5 LAMA3 TRIM22 DNAJB9 MBNL2 ASNS NFKBIA CD36 HOPX SCGB2A2 PMAIP1 SLC7A11 TUBB2B STAR TF CPA3 DEPTOR SAT1 HERPUD1 TCF21 MAP1LC3B TNIP1 KRT23 MMP9
PTGS2 CDC42BPA SLC38A2 CA2 NFIL3 CD9 PTPRO CD52 CDKN1A TANK GREM1 IER3 ROBO1 LTBP2 PAPSS2 ATP7A BAMBI RCBTB2 DDB2 DLK1 CDC42EP3 FAS LAPTM5 THBS1 SOX9
CCL20 BMP2 BTG2 SLC38A1 ARMCX1 MIR22HG CSTA CHI3L1 DKK3 SELE ATF3 KLF9 CLC TNFAIP3 CEBPG CA4 FHL2 BTG1 OPTN PEG3 NRCAM SULF1 DDIT3 MXI1 ZMAT3
LGALS1 ISG20 IDS IL1R1 TRPS1 RPS6KA2 SCGB2A1 SCGB1D2 ACKR3 ARL4C HOXB2 GATA6 DDIT4 CEMIP

Decreased expression (87):
ACAT1, ACLY, ADGRE5, AKAP7, ALOX5, ANP32A, APOD, AQP3, AXL, BDH1, BIN1, BUD23, CCNA2, CCNF, CNOT7, CTSC, CTSH, CTTN, CXCL14, CXCL9, DCK, DDX42, EIF4B, ELK3, FXYD5,
FYB1, GLB1, HOXA10, HSD17B11, HSPB1, IGF1R, IKZF1, JPT1, KIF20A, KPNA2, LBR, LEF1, MAP3K4, MET, METRN, MPZL1, MRPS16, MYC, MYCBP, NIPSNAP1, NME4, NNMT, NPY, NPY1R, PAFAH1B3,
PDZK1IP1, PEBP1, PLK1, PRPF19, PTGDS, QDPR, RPIA, RRP1B, RUVBL2, SEPTIN9, SERPINB1, SERPINB9, SFRP1, SLC3A1, SLC5A3, SMARCA4, SMARCD2, SRSF9, STMN1, SUMO3, TACC3, TBC1D16, TCN1, TCTN1, TFPI2,
TGFBI, TMEM109, TNFSF10, TOP2A, TRIM14, TSPAN13, TSPAN4, TUSC3, UBE2C, UBE2S, VAMP8, XPNPEP1

Gene set: BRD-M86331534_BJM-ctd2-9_LOVO_6.0_h_10.0_um
